Gene list: A549 RUCAPARIB 1ΜM 24H
Species: Homo sapiens
Database: Enrichr library Sciplex Drug Perturbation Signatures 2025
Set type: genes differentially expressed after treatment with a drug or compound
Resource: https://jaspar.elixir.no/

Up-regulated or higher (499):
RBM20 INSR COX4I1 SRSF4 SGCD DNM1 MAP3K5 SLTM LRIG1 SOD1 EIF3I ELF3 H4C3 NPAS2 SLFN5 SLAIN2 EPRS1 RPL10A DAD1 PDIA4 CD44 UEVLD MRPL1 ROCK2 POTEF
UBXN4 GTF2A1 PNPLA6 MYL6 PGRMC2 DENND5B KPNA1 SNX14 KRT18 MTPN TP53I3 PPP2R3C LRP10 NRIP1 PLD5 FLNA ERC2 GORASP2 TOMM70 MECP2 EGFR H3-3B STAU1 PEX14 SIK3
ABCC2 PCCA MCM6 YBX3 RPL8 IGF2BP1 HSPA5 DSTYK CCDC88A CD151 SLC23A1 SLC35B4 TSR1 SYT1 DICER1 TXN2 BAZ2B UBAP1 KPNA6 METTL15 EFTUD2 OGA PYGB TXNDC12 RAP1B
LARS2 ARHGEF26 GDI2 DSTN ITFG2 RPL39 NOL4L LCLAT1 RPLP2 LDLR ACACB FLNB ERC1 PKM KCNK6 PTPRA PCNA ATAD2 STX1A JARID2 CMSS1 UBC RPS19 EIF4G2 SLC38A7
DLGAP3 ASTN2 AKT3 SEMA3A CAMK1D VAPB FAM171A1 FAM168A ACTG1 CDC27 ACAD10 TKT POLR2A CLIP1 URGCP SEC31A RPS5 COA1 ATP2B4 RNF2 UGDH PPP3CA ACTN4 RNF115 CLU
KIF11 FTH1 PDS5B KRT81 USP9X FAT1 PTBP3 DUSP16 ADAM9 MORC4 SNX17 BASP1 MCU TRIML2 CUX1 BAZ1A PLS3 AK1 NUDT19 SLC39A8 ZNF562 SIL1 FRK ADPGK UBE2G1
VPS13D CAPRIN1 RPS21 MAML2 GNA13 RAP1GDS1 MBNL2 PSMB5 ZNF721 MPHOSPH10 CDYL EEF2 ARL4C EXOC6B PRKRIP1 CMIP DMXL1 TMBIM6 GLI2 HACD3 RSL1D1 RPL19 TPM2 MARK3 SATB2
ALDH3A2 TAC4 EEF1A2 CHST11 SELENOI ZNF141 TMF1 PTGES2 CLEC16A PDK4 GLG1 CD46 SPOP AAK1 PEAK1 DCTN4 EPS8 GPALPP1 ALDH18A1 ARIH1 LDHA EGLN1 CST3 FAM114A1 TFCP2
MPG ZC3H4 RASEF TMSB10 SENP2 EPHX1 RPLP1 CLTA ATAD5 LITAF BBX SNX13 SNRPD3 TRAM1 PITRM1 RAPGEF2 IPO9 PPIB ASPH CADM1 EP400 COX7A2 MAP4 ZSWIM6 RPL37A
STAU2 RPS6KA5 RNPEP NAA25 ATP6V0E1 MAGT1 RPS2 TMCC1 FANCI CALD1 PRKAR2A GNPDA1 PCLO RTN4 NEK1 SLC25A17 TPM3 C2CD5 GABPB2 PANK2 CASC3 CLINT1 PRR14L CTSL EIF2AK1
MYO1E RAB11FIP2 BMPR1A CTSD FAM107B ALDH3A1 ARMC9 PAPPA TAOK1 CANX DCBLD2 H1-10 IARS1 MLLT10 PSPH COX8A ATRX MORC2 STRN3 ATP5MJ MRTFA TM7SF3 MYADM FKBP4 RPS27L
MAP1B FRMD5 RPS3 CAND1 TMED10 WAPL DDOST PFN1 COX7A2L BAX NFX1 ALDH3B1 DYNC1H1 TIGAR PDCD11 INPP4B STOM RPL15 VPS72 ATXN3 ARHGAP29 KIAA1671 BSG PHF21A KRT7
SEC11A RFX7 WIPF2 SEPTIN9 GGH CERT1 SCN9A TMTC3 NOTCH2 MUC13 VMP1 IGFBP4 CYP20A1 GDF15 PTMS IGSF11 TBCK ABTB3 MYO18A ENO1 BCAS1 N4BP1 FDXR NT5DC3 PBX1
HSP90B1 SGCE DDB2 DOCK1 LAPTM4B IL6ST CCAR1 RDH11 TPI1 COL4A3 EIF3H SPIDR CBR4 ORAI2 LRPPRC CAVIN1 ITPKC NAA15 DLG5 AKR1C3 CDC73 RC3H1 ACLY UBE3A CPNE4
ATP6V0A1 MKNK2 RAD54L2 MYO9B ZNF367 PPDPF EIF1 MDM2 REPS1 SLC38A1 NCOA6 PIR DYNC1LI2 TGOLN2 GXYLT1 AFMID CALR KRT8 TCTN3 CYP4F11 GTF2IRD1 PBRM1 ZFAND3 BMPR2 MPZ
MAPRE2 PMPCA NCOR1 ABCD3 VKORC1L1 HUWE1 LHFPL2 EARS2 HSPA4L CTSB GPX2 ANXA4 RBM10 GPC6 CCDC80 HMG20A HELLS GAPDH ATL3 PKP4 EXOC4 SEL1L NIPBL NR3C1 PON2
GDNF KMT2D PRRC2C AGTPBP1 GNB1 SCD ATM RPL18 LY6E MACF1 ATP8B1 NUP88 RAB10 CDC37 SDCCAG8 NCKAP1 RERE ACSL3 TWIST2 NUP62 UTP4 CFL2 BDNF SMG6 SFXN5
BRD4 RSF1 UBR5 DSPP ACIN1 RPS9 ANKRD17 CA12 RPL28 S100A6 NR6A1 GALNT1 MAP3K14 FBXO11 APLP2 SLC11A2 LXN MRPL12 TSPAN9 TNIK CPLX2 PTPN14 SLC38A10 SEC23A CEP20
FBXW11 PHF14 RPL37 YWHAB S100A10 KIAA1549 REV3L EXOC5 STT3B MBTD1 PLOD2 COX6A1 NFAT5 AKR1C2 MEIS2 RNF213 TNFRSF21 TM4SF4 PRKCA TANC2 GABRB3 ARHGAP18 MUSK TBC1D5 STAMBP
RRP1B AOPEP BAG1 KTN1 TFG D2HGDH MLF2 WDFY1 TMEM165 RB1 GNL2 C2CD3 RPRD2 TPR PLCXD2 LGR4 SCRN1 FARSB BPTF ACACA ARHGAP35 LDLRAD3 SMC1A RABEPK

Down-regulated or lower (499):
PRKD2, MKLN1, GBE1, DHDDS, STK24, RBM23, KHDC4, SEZ6L2, MAP3K21, YWHAZ, RNGTT, CNPY3, KANK1, XIAP, KDM2A, CEACAM6, RNPS1, SMIM44, RUSC2, GPATCH8, RALGAPA2, MKI67, KCMF1, MAPK6, RAD18,
ITSN1, PRELID2, HIBCH, BMPR1B, SMAD5, PIGL, SKAP2, NBEA, ARHGAP5, HIF1A, PDE10A, UBR3, VPS54, RANBP10, SLC20A2, SERINC3, KIFC3, STYXL1, TGFB1, EIF2AK2, FNBP4, PCDH9, RRP12, MED13L, WWC1,
MTPAP, TTC6, RPS11, DPY19L1, GLIS3, SPATS2L, AKAP13, NUMB, STARD7, NF1, TRIM56, TPM1, ZRANB3, ABCC3, DOCK5, FGG, ARID4B, BCL2L1, ZNF652, PTPN4, ALCAM, NACC2, MTCL2, XRCC5, USP34,
PDE3A, DIP2B, SRPK1, EDF1, CLIP2, FAM161A, RBBP6, CCNI, ANO6, NUFIP2, UBR1, CNOT4, TNS3, MORF4L2, RBM47, SET, KIF27, ST13, NECTIN2, TAF1, SUGP2, LIMCH1, CABLES1, WWTR1, UNC45A,
NQO1, PECR, ACTR3, CCDC138, TSC22D2, ACAP2, SNRPB, SETD5, PCDHB16, NAP1L1, LRP6, CEP170, PERP, RNF149, CNTNAP3, ARID1B, DHX37, SCMH1, SLF1, LARP4B, SMG1, KIAA1958, NPC1, FGB, APPBP2,
CSGALNACT1, DSG2, MTDH, ABHD18, PPP6R3, SLC7A11, ABR, ASPM, NCEH1, TMEM11, POC1B, ZKSCAN1, ARFGEF1, UBE2K, ITGA3, MRPS11, ELP4, ERBIN, PHKB, ARPP19, PCGF5, NUP107, HACD2, ANKRD52, RAB3GAP2,
NOSTRIN, BCAS3, PDSS2, PCM1, SSH1, RORA, AKR1B10, GALNT11, RASAL2, BRAF, INTS1, FN1, ARHGAP24, PHGDH, PTK2, TRAPPC9, LPP, RNF4, KIFBP, HNRNPU, PDIA3, MCM8, CDK19, AHCYL2, SEMA3C,
DHX29, ALDH7A1, ATXN7, SPAG9, RPS13, NFE2L2, DYRK1A, NCOA3, RNF138, DMXL2, HS2ST1, RALY, SLC22A3, EYA4, MUC5B, SREBF1, AP2B1, CDK5RAP1, USP8, NBEAL1, ARL15, CHD8, S100A11, MAML3, KPNB1,
PLCB4, HIP1, SMURF1, YIF1B, MPRIP, CAMKMT, EXT1, NTN4, TRERF1, GFM1, CELF1, RBM3, RPTOR, CHPT1, KYNU, YWHAQ, NCOA2, SCARB1, MBD5, PATJ, LINGO2, NINL, HNRNPUL1, NRF1, ARFGEF2,
ARTN, PLCE1, PRPF38B, OPA3, QKI, NAMPT, ETNK1, CREBBP, CNNM1, PDZD8, SIPA1L3, LBR, CUL3, GRAMD1A, GINM1, NT5DC1, TAF15, MBNL1, ATP2A2, PRKDC, BAZ1B, TUBB4B, HNRNPL, USP3, PDLIM5,
RNF34, FBXO42, UBR4, CEP95, P4HA1, LRSAM1, GIGYF2, LURAP1L, RNASE12, TALDO1, PLPP1, TMEM87A, CYB5B, ATP13A3, ARHGAP26, MYLK, ST6GAL2, LNX1, PPP3CC, SLC9A8, VSIG10, COG8, ADIPOR2, NUP155, ZFYVE9,
CCSER2, NFIA, GPCPD1, YIPF4, HNRNPR, DDX56, DIAPH2, ARPC2, KYAT1, CP, IPO8, CFDP1, MSH6, GOLGA4, GNAS, CACNA1D, RBFOX3, PCYOX1, SETBP1, SRGAP1, PCSK6, GPR39, RHPN2, TXNRD1, PFKP,
THSD7A, SLCO3A1, PDXK, WDR72, TRA2A, DAPK1, IRS2, JMJD1C, DYNC1LI1, CSTPP1, UHRF2, SCAF8, VDAC2, TBC1D8, LPAR1, TMEM181, FAM222B, PDE4D, ITGB5, PABPC1, PCLAF, GLYR1, SEMA4B, HIBADH, FAF2,
PAFAH1B1, ENOSF1, CHD9, ZFAND5, RPN2, BNIP2, HCFC1, APP, TRIR, FYCO1, PMEPA1, SND1, ATG10, NUP210, PIAS1, SHLD1, URI1, FBXL7, PTPRK, TTC28, CRLF3, MAP4K3, ZBTB1, CDC42SE2, HEATR1,
DAG1, PTPRM, NHSL1, LRRC28, NTS, TPD52, DDX42, PLEKHA5, LSG1, TOP6BL, REL, AKAP9, TBC1D22A, AGAP1, GSPT1, OPHN1, GRIN2D, ALDH1A1, CNTNAP3B, HPS5, BTN3A3, STX8, MTBP, CMTM8, IGF2BP3,
TBC1D4, FTL, ZFYVE26, RAPH1, SKP1, CCDC91, PLEC, CENPP, STXBP5, RPL4, SON, BCLAF1, BRD7, EIF2S1, MAP3K20, RAB11FIP3, GFPT1, SQSTM1, FAM168B, ANXA2, FGFR1, POLE, ILKAP, SLC39A11, MLXIP,
MYCBP2, NCOR2, EHBP1, SLC7A6, HECTD1, ATP5F1E, SNX5, REV1, ZNF609, ATRN, KDELR1, LIMS1, HOMER2, ZNF704, RNF145, RPL11, MTUS1, RPSA, SPPL2A, LCOR, ABCG2, LPGAT1, FOXP1, LAMB1, RCN1,
BAIAP2L1, COG7, NETO2, PPP2R5E, CNKSR3, ADAM10, DENND4A, PARD3, RPS18, COG5, UBA1, PRRC2B, FRMD3, CTBP2, UBTF, ZFHX3, ZNF148, TMEM230, CACNA2D1, TMEM245, SNRPD2, ARSD, NEMF, THRB, UGCG,
NSMCE2, EPN2, PCSK5, HSPD1, AKAP10, CTNNA1, PHACTR4, PCNX2, MFSD12, PUS7, PAN3, KANSL1, SNRNP70, WWOX, COL27A1, YME1L1, HPCAL1, PTPRJ, SPRED2, BICC1, RBCK1, R3HCC1L, RBM6, ITSN2, USP54,
RBL1, MYO5C, MAPK14, SUMF2, BTAF1, RB1CC1, AGFG1, RIC8B, PAPOLA, IGSF1, CYRIB, WDFY2, CSNK2A2, EFNA5, SLC12A2, POFUT3, UBAP2, KMT2E, GPRC5A, SYCP2L, SLX4IP, RBM41, PSMA7, MYO10
